Organism: Homo sapiens
Source: Enrichr library RNAseq Automatic GEO Signatures Human
Set type: genes differentially expressed between conditions of a GEO RNA-seq study

Up-regulated or higher (250):
TMEM97, POMP, ATAD2, SET, ULBP1, PPIL1, SERPINA1, SNRPE, CSTF1, CANX, KIAA1549, MEST, CSNK2A2, OLA1, RAN, RCBTB1, DPM1, NR0B2, SYNCRIP, DSG1, TRAP1, CCDC86, TBC1D16, GAS2, TRMT112,
EIF2S2, GRPEL2, CCT2, PSMA7, XPOT, COMT, TRIB3, POLR1A, PHF20, RAE1, SLC25A32, URB2, CCT3, CCND1, RSL1D1, SPTBN2, TIMP1, ALB, CCT6A, ARMC10, THBS2, RTKN, FN1, TOMM20, GRINA,
DPY19L1, BRIX1, CLPB, JPT2, SCD, CEBPB, TGIF2, NIT2, GART, NELFCD, TMEM41A, AJUBA, EPHB4, CAD, EIF3M, DONSON, RPRD1B, MTDH, ENTR1, RPL7L1, PLIN2, GLO1, PSMA2, GCSH, URB1,
NONO, LARP1, IPO4, JADE3, POLR1G, SLC6A6, DDX31, DDX56, PUS7, CCNP, LTV1, GTPBP4, IFT56, ASXL1, RCL1, APOC1, CLNS1A, RPUSD4, OGFOD1, SIGMAR1, PRSS35, MET, PSMA1, ENC1, DIS3,
P4HA1, IPO5, YTHDF1, GRHL1, AHCY, CCDC198, TUBB, STRIP2, UBFD1, PDRG1, ZNRF3, DKC1, S100A11, TOMM6, BYSL, SF3B3, GLRX3, HAUS6, SLC5A6, IARS1, CLDN1, MBTPS2, RPF2, TUBGCP3, AZIN1,
WDR75, AC093724.2, DARS1, TMEM123, NUFIP1, MYC, MTG2, PSMD14, POLR1B, CBX3, EVA1A, STIP1, NIP7, EIF3E, DGAT2, SPP1, GARS1, FJX1, PPA1, NKRF, NFE2L3, UBE2V1, POLD2, HP, VARS1,
TFB1M, NMD3, ALDH4A1, KCTD20, CFAP251, DNAJC2, SNTB1, RIPK2, CDK4, NUP107, DCAF13, HEATR1, STRAP, CDK2, POLR1F, MRGBP, FMNL2, NPM1, AMPD2, HSP90AB1, ZFAND1, AZGP1P1, DDX21, CUL4A, OXTR,
MTHFD1L, NAT10, HSPE1, PA2G4, EIF2S3, MRPL17, GPT2, TTPAL, XPO5, UTP14A, PFDN6, IPO7, AZGP1, POLR2D, PPM1H, WDR43, CCT4, QSOX2, FAM89A, UTP4, PRPF4, NAP1L1, FAM91A1, SSBP1, EXOSC2,
CSE1L, ANLN, ADAMTS2, SEC14L4, DCUN1D5, GPN3, TGFBI, PROX1, UBA2, SORD, PFDN4, NEBL, BGN, NUDCD1, NUCLEOLIN, STAU1, CBFB, NOB1, HMGB1, SMYD2, POGLUT2, IGSF23, FCGR3A, DDX18, SSB,
EIF3B, MOCS3, PAK1IP1, ADAMTS12, NOP58, SCML1, SND1, TTI1, BMAL2, PRDX4, MTAP, TNFRSF12A, RLIG1, HSPD1, CLEC5A, ETV4, RLIM, OLR1, NUP58, COL4A1, SHMT2, NIFK, ATP11A, PNO1, ZC3H15

Down-regulated or lower (250):
ABCC13, ABHD3, ACKR1, ACVRL1, ADAM33, ADAMDEC1, ADGRL3, ADTRP, AHCYL2, AKAP19, ALPI, ANGPTL7, ANO5, ANO7, APPL2, AQP8, ASAP3, ATP2A3, B3GALT1, B3GALT5, B3GNT6, B3GNT7, BARX2, BCAS1, BEST4,
BMP3, BRINP3, BTNL3, BTNL8, C11orf86, C16orf89, C1QTNF12, CA1, CA2, CA4, CA7, CADM3, CBFA2T3, CBLN2, CCL28, CD177, CDHR5, CDK15, CDKN2B, CEACAM7, CFD, CHGA, CHL1, CHRDL1, CHRNA3,
CLCA1, CLCA2, CLCA4, CLDN23, CLEC3B, CMA1, CNGA3, CNNM2, CNR1, CNTN2, COL4A6, CPA3, CPNE5, CRACD, CTSG, CWH43, CXCL14, DHDDS, DHRS11, DISP2, EDN3, EFCC1, ENPP6, ENTPD8, ERLN,
FAM107A, FAM135B, FBLN1, FBN2, FCGBP, FER1L6, FEV, FGF10, FOXD3, FOXF2, FRMD3, FRZB, GDPD2, GFI1B, GLP2R, GLTP, GRIA4, GRIK3, GSTM2, GUCA2A, GUCA2B, HAPLN1, HDC, HEPACAM2, HHLA2,
HOXD1, HOXD4, HPSE2, HRCT1, IGHA1, IGHA2, INSC, IQCN, ITM2C, JAM2, JCHAIN, KCNH1, KCNK2, KRT24, LAMA1, LGALS9C, LGI1, LHFPL4, LPAR1, LRRN4CL, LTK, LUZP2, LYPD8, MADCAM1, MALL,
MAMDC2, MFAP5, MMP28, MROH3P, MS4A12, MUC2, MUSK, MYOC, NEFL, NEFM, NEURL1, NEXMIF, NKX2-3, NPY, NPY2R, NR3C2, NRXN1, NSG1, NSG2, NTRK3, OGN, OR7E47P, OTOP2, OTOP3, P2RX1,
PCSK2, PDCD4, PDE1C, PEX26, PHOX2B, PI16, PIANP, PIRT, PITPNM3, PKIB, PLA2G10, PLAC8, PLCD1, PLP1, PRIMA1, PRKAR2B, PRPH, PTN, REP15, RERGL, RHBDL3, RIMS4, RNASE1, RP3-407E4.3, RSPO1,
RSPO2, RXRG, SCARA5, SCGB2A1, SCGN, SCN4B, SCNN1B, SCUBE1, SDCBP2, SEMA3G, SEMA6A, SEMA6D, SIAE, SLAMF6P1, SLC25A23, SLC25A34, SLC26A3, SLC27A6, SLC30A4, SLC4A4, SLC51B, SLC67A1-AS, SLC6A19, SLC8A3, SLCO2A1,
SMIM5, SNAP91, SORCS1, SOX10, SPIB, STYK1, SYNC, SYT4, TCF21, TEX11, TINCR, TLCD2, TLL1, TMEFF2, TMEM171, TMEM236, TMEM61, TMEM72, TMIGD1, TNFRSF13B, TP53I3, TP53INP2, TPO, TPSAB1, TPSB2,
TPSG1, TRPA1, TRPM6, TSPAN11, TUBAL3, UGT1A10, UGT1A8, UNC5D, USP2, VAMP2, VAT1L, VEGFD, VIP, VIT, VSIG2, VSTM2A, VWC2, WNT2B, WSCD1, ZBTB7C, ZER1, ZG16, ZNF536, ZNF575, ZZEF1

Gene list: Gene Profiling Study Colorectal GSE50760 2
Study: GSE50760
